Organism: Rattus norvegicus
Source: Enrichr library DrugMatrix
Set type: genes differentially expressed in rat or human cells and tissues after a compound
Resource: https://ntp.niehs.nih.gov/drugmatrix/

Up-regulated or higher (300):
Abcb11, Abcb6, Acaa1b, Acaa2, Acadl, Acat1, Acsl4, Adh1c, Adra1b, Adra2b, Auh, Aifm1, Akr1a1, Akr7a3, Aldh6a1, Amacr, Amfr, Anapc2, Anp32a, Aox1, Apoa1, Apoa2, Apoc1, Apoo, Arhgap8,
Arhgef12, As3mt, Asic3, Atp5f1a, Atp5f1c, Atp5mc1, Atp5mf, Atp5po, Atp6ap2, B3gnt7, Banf1, Bcap31, Bkgd, Bola1, Bola3, Bri3, Bsg, C1qbp, C8b, Ca5a, Calm2, Capn15, Cavin3, Ccng1, Cd14,
Cd276, Cdv3l1, CES5, Cfl1, Chmp5, Chpt1, Chst10, Churc1, Cidea, Cisd1, Cisd3, Clta, Clu, Cnn3, Commd5, Comtd1, Copb2, Cox17, Cox19, Cox7b, Cr1l, Cstb, Ctsl, Cyb5a, Cyp1a2,
Cyp2c6, Cyp3a18, Cyp3a23-3a1, Dapk1, Ddc, Ddx24, Decr1, Dhrs1, Dnajc3, Uox, Dusp2, Ebpl, Eef1b2, Eef2, Eif2s1, Eif3h, Emc3, Enpp3, Epcam, Ephx1, Faap24, Fabp1, Fabp2, Fabp7, Fh,
Fkbp11, Fmo1, Fth1, Fuca1, Furin, Gclm, Gda, Gdf15, Ghdc, Gpha2, Gpx2, Grhpr, Grpel1, Gsta2, Gsta3, Hadhb, Hdip1, Hexa, Hibch, Hmga2, Hmgb1, Hmgn3, Hprt1, Hrg, Hsd17b2,
Hspe1, Hypk, Ibsp, Irak1, Jade1, Jtb, Kat2b, Katnbl1, Kcna2, Kmt2b, Lamtor2, Ldhd, Lrpprc, Ltap1, Luc7l2, Manba, Mat1a, Mdh2, Mgat3, Mgmt, Mif, Mmp14, Mrpl17, Mrpl41, Mrps12,
Mrps5, Mtarc2, Naxd, Naxe, Ndufa3, Ndufa5, Ndufb7, Ndufs2, Nedd8, Nipsnap1, Nipsnap3a, Nit1, Nme2, Nme3, Nptxr, Nqo1, Nsa2, Orm1, Os9, Pabir1, Papss1, Park7, Pbld1, Pdcd2, Pdlim1,
Perp, Pgam1, Pgap6, Pitrm1, Pold4, Polr2i, Popdc2, Ppm1f, Ppp4r3a, Prdx1, Prkd3, Prpsap2, Psma1, Psma2, Psma4, Psma5, Psma6, Psmb3, Psmb4, Psmc1, Psmc2, Psmc4, Psmd2, Psmd4, Psmd9,
Psme1, Psme2, Ptgr1, Ptpn7, Pts, Pxmp2, Rab11a, Rai14, Ran, Rbbp7, Rbis, Rbm25l1, Reep6, Rex1bd, Rexo2, Rfc1, RGD1561181, RGD1564906, Rida, Rnaset2, Rnls, Rpl18, Rpl32, Rpl35a, Rpl39,
Rps10, Rps11, Rps15, Rps17, Rps20, Rps3a, Rps6, Rps7-ps20, Rps8, Rrp7a, S100b, Sars1, Sdc2, Sec11a, Selenbp1, Selenoh, Serpina10, Serpina3m, Serpini2, Shmt2, Slc22a18, Slc40a1, Slc7a12, Smad5, Smpdl3a,
Snrpel1, Snx2, Sod1, Sod2, Spcs3, Spon2, Spop, Srek1ip1, Ssr4, St3gal6, Stmp1, Sub1, SULT1C1, Sumf2, Tacr1, Tbca, Tcea3, Tgoln2, Timm10b, Timm13, Tln2, Tmem134, Tmem150a, Tmem176a, Tmem205,
Tnf, Tnfsf12, Tpsb2, Tpt1, Trappc6a, Tusc3, Txn1, Ube2b, Ube2l6, Ufsp2, UGT1A6, Upb1, Uqcrh, Urod, Use1, Vom2r40, Vps29, Vps51, Vrk3, Washc3, Xylb, Ywhag, Zeb1, Zfp36l1, Zwint

Down-regulated or lower (300):
Cebpa, Lcat, Abcc6, Pdia3, Ldhal1, Pyroxd2, Eif4g2, Sult1a1, Gckr, Abcc2, Slc66a2, Carhsp1, Vtn, Dcxr, Atp1b1, Rarres2, Slco1a1, Marchf6, Prlr, Urah, Pld2, Pttg1ip, Sigmar1, Sar1b, Gjb1,
Ccl6, Tprg1l, Ahcy, Papss2, Slc25a20, Hspa8, Napa, Rpl23, Cth, Ncln, Atf3, Prg2, Sult2a1, Itih3, Hao2, Tmem256, Serp1, Xpo7, Tmed7, Enpp1, Mal2, Fmo3, Lipc, Tmcc2, Slc38a2,
Sdf2l1, Comt, Cycs, C9, Mpc1, Csrp1, RGD1565157, Msmo1, Serpina3c, Fah, Apoa5, Ppa1, Fbxo9, Cd302, Lias, Fasn, Slc25a25, Nrep, Clec4f, Uso1, Tagln2, Mbl1, Raly, Retsat, Cd36,
Prodh1, G3bp2, F10, Nr1i2, Cyp2c11, Acox1, Cpq, Hacd2, Snw1, Tsku, Cp, Pkdcc, Creld2, Ugdh, Ei24, Cxcl12, Dstn, Baat, Mlycd, Aldh3a2, Rpl10a, Laptm4b, Gk, Vkorc1, C4bpa,
Cd74, Atp5mc3, Col18a1, Srsf5, Mvk, Khk, Arap1, Lrp1, Rcbtb2, Cyp2c22, Dctn5, Oaf, Gstt3, Snx3, Wbp1l, Abhd14b, Map2k5, Acly, Akr1d1, Gnmt, Pnrc1, Ankrd13c, Slc38a3, Depp1, Srd5a1,
Cdh1, Tcp1, Gbe1, Dio1, Gamt, Gc, Pdia4, Tmbim6, Cyp17a1, Mgat4b, Idi1, Atp5mc2, Cyp2a2, Slc10a1, Znrf1, Plpp3, Adtrp, Fgb, Cideb, Selenop, Prph, Slc27a2, Sumo3, Gls2, Ldha,
Ugp2, Nsdhl, Serpina3n, Rpl10, Cdc42, Slc25a10, Sdhb, Suclg1, Ppp1r3c, Ubl3, Aspg, Nr1h4, Nt5e, Tars1, Mvd, Gstm1, Apoe, Ier2, Serpind1, Tat, Acadvl, Insig2, Iah1, C1qa, Cdc50a,
Ubqln1, Mterf4, Kynu, Tfrc, C1qb, Eif5, Gusb, Nit2, Fads2, Itih4, Mgst1, Adipor2, Sc5d, Pmvk, Slc16a1, Rnase4, Akr1c14, Crot, Mtarc1, Csad, Nlgn2, Spp2, Cyp2e1, Mrfap1, LOC120101643,
Litaf, Cops9, C13h1orf115, Mpnd, Pitpnb, Crem, Acss2, C1qc, Tuba1b, Bzw1, Plg, Abhd2, Hsd3b7, Herpud1, Tsc22d1, Coq3, Tyrobp, Prodh2, Abi1, RT1-Da, Lamp2, Acta2, Pon1, Dmgdh, Srsf11,
Notch2, Cxxc5, Myh9, Etf1, Rpsa, Hp, Dpys, HSD3B, Tm4sf4, Gck, Swi5, LOC685548, Cpb2, Alb, Fcna, G6pc1, LOC498277, Slc22a7, Cdo1, Ctsc, H1f0, Pck1, Fbp1, Igfbp3, Rpl12,
Hspa5, Cbs, Hadh, Slco2b1, Alas2, Otc, Ces1c, Cib2, Nfe2l2, Serpina11, Rack1, Fads1, Trir, Pgrmc2, Agpat2, Mfsd2a, Pah, Pemt, Avpr1a, Canx, Nudt4, Lhpp, Hal, Glul, Hsd17b6,
Ebp, Ephx2, Smim14, P4hb, Ehhadh, S100a9, Prdx4, Tubb4b, Phb2, Pxmp4, Hpn, Selenow, Btg2, Acadm, Azgp1, Clpx, Dgat2, Pigr, Dhtkd1, Slc6a13, Stac3, Pgk1, Sephs2, Acsl1, Apcs

Set: Econazole-334 mg/kg in Corn Oil-Rat-Liver-5d
